Gene set: Phenylephrine (hydrochloride)_RKO
Species: Homo sapiens
Database: Harmonizome dataset Tahoe Therapeutics Tahoe 100M Perturbation Atlas
Description: Phenylephrine (hydrochloride) perturbation in RKO cell line (Tahoe Therapeutics)
Set type: drug perturbation
Association: gene-drug perturbation associations by differential expression of gene following drug perturbation
Measurement: gene expression by RNA-seq

Increased expression (100):
ITGB1, RBPJ, SET, JMJD1C, NFAT5, PGK1, PPP2R2A, DLC1, MKLN1, HSP90AB1, HDAC9, UBR5, HIVEP2, PBX3, IGF2BP2, OSBPL8, RBM39, ZNF292, KMT2E, PABPC1, NUP58, HMGA2, WAC, SAMD4A, MCTP1,
GBE1, BTAF1, HERC4, RB1CC1, P4HA1, ANXA5, YWHAE, KDM6A, NIPBL, ATP13A3, FRMD6, ZNF207, MAP4K5, BBX, CORO1C, FRMD4A, DSCAM, ACTR3, TTR, WDR43, RTN4, SBF2, TBL1XR1, HSPA9, RPS2,
MMAB, APLP2, CANX, XPO1, PPP1R15A, TSC22D2, NAV3, CCNL1, KMT2C, UBA6, DHX15, YTHDC1, HNRNPU, P4HB, KTN1, RNMT, EIF4B, ZCCHC7, PDIA3, KDM3A, UAP1, GOLGA4, MATR3, ZC3H11A, PIAS2,
TEX10, ERC1, DNAJC5, NCKAP1, ADAM9, BIRC6, ENO1, MCL1, CLTC, NAMPT, BAZ2A, PCBP2, UBXN7, EEF1A1, RAD23B, DENND5A, SRRM1, OGA, RYBP, MED13L, DENND4A, ADAM17, CNOT2, PRKRIP1, FOXO3

Decreased expression (100):
- MT2A (metallothionein 2A)
- HSP90AA1 (heat shock protein 90 alpha family class A member 1)
- RPS6 (ribosomal protein S6)
- HSPA5 (heat shock protein family A (Hsp70) member 5)
- RPLP0 (ribosomal protein lateral stalk subunit P0)
- RPL35A (ribosomal protein L35a)
- EEF2 (eukaryotic translation elongation factor 2)
- TMSB10 (thymosin beta 10)
- HSP90B1 (heat shock protein 90 beta family member 1)
- RPL23 (ribosomal protein L23)
- GAPDH (glyceraldehyde-3-phosphate dehydrogenase)
- RPL8 (ribosomal protein L8)
- SPRY4 (sprouty RTK signaling antagonist 4)
- PTMA (prothymosin alpha)
- RPLP1 (ribosomal protein lateral stalk subunit P1)
- RPLP2 (ribosomal protein lateral stalk subunit P2)
- SERPINE1 (serpin family E member 1)
- RPS14 (ribosomal protein S14)
- RPL26 (ribosomal protein L26)
- RPS24 (ribosomal protein S24)
- C2CD2 (C2 calcium dependent domain containing 2)
- RPL34 (ribosomal protein L34)
- RPL36 (ribosomal protein L36)
- NDUFAF2 (NADH:ubiquinone oxidoreductase complex assembly factor 2)
- RPL7 (ribosomal protein L7)
- RPL9 (ribosomal protein L9)
- AGO2 (argonaute RISC catalytic component 2)
- TPT1 (tumor protein, translationally-controlled 1)
- RAD51B (RAD51 paralog B)
- NSMCE2 (NSE2 SUMO ligase component of SMC5/6 complex)
- ERC2 (ELKS/RAB6-interacting/CAST family member 2)
- HMGA1 (high mobility group AT-hook 1)
- ANXA2 (annexin A2)
- RPS21 (ribosomal protein S21)
- RPL30 (ribosomal protein L30)
- RPL35 (ribosomal protein L35)
- TUBB4B (tubulin beta 4B class IVb)
- MTDH (metadherin)
- IFI16 (interferon gamma inducible protein 16)
- RPL36A (ribosomal protein L36a)
- STAT1 (signal transducer and activator of transcription 1)
- MX1 (MX dynamin like GTPase 1)
- RPS19 (ribosomal protein S19)
- CMSS1 (cms1 ribosomal small subunit homolog)
- FHL2 (four and a half LIM domains 2)
- HMGB1 (high mobility group box 1)
- RPS17 (ribosomal protein S17)
- DDX10 (DEAD-box helicase 10)
- RPL12 (ribosomal protein L12)
- RPL13A (ribosomal protein L13a)
- PARP14 (poly(ADP-ribose) polymerase family member 14)
- GOLM2 (golgi membrane protein 2)
- PFN1 (profilin 1)
- KRR1 (KRR1 small subunit processome component)
- RPL19 (ribosomal protein L19)
- POTEF (POTE ankyrin domain family member F)
- RPS15 (ribosomal protein S15)
- S100A9 (S100 calcium binding protein A9)
- EMP1 (epithelial membrane protein 1)
- SMURF1 (SMAD specific E3 ubiquitin protein ligase 1)
- FOXP1 (forkhead box P1)
- RPS8 (ribosomal protein S8)
- SIPA1L1 (signal induced proliferation associated 1 like 1)
- CDC42BPA (CDC42 binding protein kinase alpha)
- LOC102724023 (glutamine amidotransferase class 1 domain containing 3B)
- GNAS (GNAS complex locus)
- TASP1 (taspase 1)
- PHACTR4 (phosphatase and actin regulator 4)
- S100A6 (S100 calcium binding protein A6)
- TNFRSF10D (TNF receptor superfamily member 10d)
- TCF12 (transcription factor 12)
- ARF1 (ARF GTPase 1)
- ZNF438 (zinc finger protein 438)
- POLR2A (RNA polymerase II subunit A)
- MTAP (methylthioadenosine phosphorylase)
- SMURF2 (SMAD specific E3 ubiquitin protein ligase 2)
- TPX2 (TPX2 microtubule nucleation factor)
- TIMP1 (TIMP metallopeptidase inhibitor 1)
- S100A10 (S100 calcium binding protein A10)
- CENPF (centromere protein F)
- YWHAB (tyrosine 3-monooxygenase/tryptophan 5-monooxygenase activation protein beta)
- BPTF (bromodomain PHD finger transcription factor)
- WWOX (WW domain containing oxidoreductase)
- SAMD9 (sterile alpha motif domain containing 9)
- PFDN5 (prefoldin subunit 5)
- VEPH1 (ventricular zone expressed PH domain containing 1)
- RPL7A (ribosomal protein L7a)
- LDHB (lactate dehydrogenase B)
- DUSP6 (dual specificity phosphatase 6)
- SFMBT1 (Scm like with four mbt domains 1)
- GPHN (gephyrin)
- PHF14 (PHD finger protein 14)
- RPS20 (ribosomal protein S20)
- ABL1 (ABL proto-oncogene 1, non-receptor tyrosine kinase)
- INVS (inversin)
- MAP4 (microtubule associated protein 4)
- RPS25 (ribosomal protein S25)
- MYL12A (myosin light chain 12A)
- NFE2L2 (NFE2 like bZIP transcription factor 2)
- SCLT1 (sodium channel and clathrin linker 1)
